# LOXL1

Organism: Homo sapiens
Source: Harmonizome dataset LINCS L1000 CMAP CRISPR Knockout Consensus Signatures
Set type: gene perturbation
Association: gene-gene associations by differential expression of gene A following perturbation of gene B
Measurement: gene expression by L1000 assay

lysyl oxidase-like 1. This gene encodes a member of the lysyl oxidase gene family. The prototypic member of the family is essential to the biogenesis of connective tissue, encoding an extracellular copper-dependent amine oxidase that catalyses the first step in the formation of crosslinks in collagens and elastin. A highly conserved amino acid sequence at the C-terminus end appears to be sufficient for amine oxidase activity, suggesting that each family member may retain this function. The N-terminus is poorly conserved and may impart additional roles in developmental regulation, senescence, tumor suppression, cell growth control, and chemotaxis to each member of the family. [provided by RefSeq, Jul 2008] (NCBI Entrez Gene Database, 4016)

Increased expression (250):
NFATC3, S100A8, LAMP5, S100A12, AQP3, GAPDH, SNCA, CCL5, RNASET2, ALOX15B, ARID4A, FABP7, XPO7, BAX, PROM1, CLTB, GREB1, PUF60, S100A9, NKG7, OXTR, SPOCK2, CYP4B1, AOC1, MKNK2,
RPS4Y1, PLLP, CTSD, SORL1, GABRP, LRP4, CYRIA, TGFA, SLC6A14, RGS4, PPBP, LCN2, MT1F, HERC5, NR2F2, NAP1L1, EMP2, FSD1, SERPINA1, AMMECR1, TSPYL5, CSGALNACT1, ITM2C, IFI27, FOS,
SOBP, TRIM8, PRKCA, DKK3, PHLDA1, TNFSF10, NDRG4, CSTA, CELSR2, GAD1, PCSK1N, GPM6B, MAOB, MT1X, RAB29, HTRA1, ERAP2, ASRGL1, PTPRZ1, PFKFB3, NCALD, SEMA5A, LIG1, KLK11, MT1E,
PMP2, C14orf132, PADI2, HOMER1, ATP11B, EIF3F, PLCB1, KRT14, GUCY2C, ZC3HAV1, ASCL1, CAPN3, GPI, RPL36, PIP5K1B, IL17RB, PCCB, MT1HL1, SATB2, KLRK1, FGF1, PLP1, FCN1, IPO13, CCL20,
GALC, NEBL, ISG15, CXCL14, CSPG5, EEF2, KCNJ16, ALDH4A1, IDH2, MT1H, PAPSS2, HSPA12A, PABPC4, RNF167, COG4, ATIC, LRRN3, CIAPIN1, MICAL2, CTSE, GRIK2, PRG2, RNASE2, ZDHHC7, FBP1,
UFM1, CX3CR1, TBCB, CLEC11A, TAGLN3, TSLIG3A, SLC7A1, TBX2, KDM5D, PTHLH, CALML3, CCNF, PPIF, ANK2, LBH, AMPH, SDC1, ABAT, NOSIP, NUDT4, NPM3, SIRPA, PKD1P1, DOK5, ABCA3,
PTGER2, FTH1, MT1G, PABPC3, MFAP3L, SHC3, AK4, NCF1C, ZMAT3, MUC5AC, ATF5, GLB1L2, PAN2, SNAP25, FXYD6, TYRP1, DEFA4, PTPRK, PEBP1, CCNB2, SLC18A2, C7, ADD3, PGLYRP1, COG7,
SOX10, GLDC, GYG1, SPARC, EIF4B, YTHDF1, RPS6KA1, SLCO4C1, RRAS2, EIF1AY, DENND2B, CDH2, TRIM29, EPRS1, PF4, PLEKHA5, RNASE3, SUPV3L1, FXR1, EEF1D, CREB3L1, SLC43A3, LSM5, MXI1, MX2,
ST3GAL6, GNLY, TEAD4, SYT11, KCNJ15, UMOD, DUSP22, SLC4A1, ENO2, LZTS3, PPP1R16B, CYBA, DPEP1, GPM6A, LINC00623, VPS4A, LGALS13, PID1, NEFM, OLIG2, SCPEP1, COX5A, HOMER3, SPCS3, TFPT,
EIF3K, IFI44L, EYA2, DDX3Y, NOP53, ATP5MC2, CLDN8, TM7SF3, BAG3, KCNAB2, SP140L, OXA1L, INAVA, NIBAN1, DAXX, NSG1, COLEC11, HBB, SLC1A4, SLC2A1, PTDSS1, MATN2, NPAS2, ALOX5AP, MYBPC1

Decreased expression (249):
MAP7 PMP22 PLA2G2A CPB1 SELENOP SSBP2 CRIP1 AGR2 ALDH1A1 KRT18 CXCL9 COMP TGFBR2 RARRES1 ARHGAP29 DCLK1 ENPP2 PDGFD PTGIS PHACTR2 CXCL10 FBN1 TFF1 ENPP1 SERPING1
TM4SF1 CD200 CNN3 NNMT TPD52L1 MFAP5 S100P LXN COL15A1 RHOB CTSZ DUSP2 RCAN2 LUM ANKRD10 PEG10 MXRA5 NID2 CD163 CD14 RRS1 ASPN SPP1 MYO5C GAS1
ETS2 SCARB2 CD99 PLPP3 CXCL11 STK26 TRAM1 KLF9 CLU TMEM158 CALD1 METRN PLXNC1 CLDN4 PBX1 DUSP1 TFF3 ID1 PLAU TIMP3 PPIC NEAT1 TRAF5 PJA1 OSBPL10
AZGP1 C1QB SPTAN1 TPD52 SLC7A11 SLC16A6 TENT4A F13A1 NUSAP1 CHAC1 DCN PCK1 RNASE1 TOX3 GEM PLAGL1 CPE C1QA ST6GALNAC5 PTBP3 LPAR1 PDP1 STC1 EMP1 BEX4
ELL2 DEPP1 PDK4 MAN1A1 FIS1 ZSCAN18 SH3BP4 H2BC12 EFNA1 WDR7 IGFBP6 ADIRF SPRY1 GCH1 PITX1 CA12 TBC1D9 TXNRD1 HES1 PCOLCE CTSK CLDN7 SLC19A2 HIPK3 SELENBP1
PERP CGRRF1 SHTN1 EIF1B CCNG2 HHEX GPR37 TMEM47 ACOX2 DUSP5 GUSBP3 UAP1 HLA-DPA1 CXCR4 PLCXD1 TSPAN6 MS4A4A CEACAM6 XIC CD40 RGCC POLR2D HMOX1 LOX GALNT7
MFAP1 FPR3 SULF1 CBX1 CEL PAK1 RAD23B F2RL1 SDC2 TSPAN1 COG5 CFB CLDN1 MYO1D KCNJ2 COL11A1 SOX9 HK2 VSIG4 CTDSP2 GASK1B MB MET ETNK1 CASP2
BTF3P11 ANKRD12 ASPH FMOD EHF CGA COMMD10 PCSK1 RETREG1 PDK3 STAT3 EREG TMEM135 CCN2 EFNB2 SMC1A RAB20 SOD2 CAPRIN1 HILPDA PDCD6 STEAP1 CCL2 S100A4 C1S
PEA15 CCL19 EIF4G1 ZNF665 HOXB2 CHMP2B ITPR1 ANKRD17 H1-2 MCOLN1 SKIC8 VPS72 ZNF165 PTP4A1 CD52 TMOD3 PAWR PTER ENSA SLCO4A1 ALDH3A2 ACTB MGP SERPINB8 SNED1
TMEM126B GULP1 CHKB HOXC6 FAM117A NIT1 CKS1B OSR2 PANK3 FRS2 DAB2 GATA6 IDH3A MOCOS CRLF1 CPA3 CAPZA2 NPTN APOLD1 SVEP1 RTN4 MED21 TAGLN SFRP4

Link: https://ncbi.nlm.nih.gov/gene/4016
